CPC006 A549 6H-BRD-K05649647-20.0
Homo sapiens, Enrichr library LINCS L1000 Chem Pert

Set type: genes differentially expressed after treatment with a drug or compound
Resource: https://clue.io/

Up-regulated or higher (93):
ADH5, APOOL, ASRGL1, ATP11B, BRD3OS, BTF3P11, C2CD5, C5, CA14, CA4, CBLL1, CCDC144A, CCL25, CD40, CDH3, CEP76, CNTN1, COL8A2, CPD, CYBB, DBH, DDB1, DNAJC6, DYNC2LI1, EMX1,
EPN2, ERC2, ERLIN1, FRMPD1, FSCN1, GBE1, GCLC, HSD17B11, HSPA1L, HUNK, HUS1, JMJD7, JUN, KDM4A, MAIP1, MAP2K3, MARS1, MLEC, MNAT1, MVB12B, NPC1, NPEPL1, NQO2, NRIP3, PAIP1,
PAX4, PHKA1, PLCE1, PLP1, PLSCR2, PLXNB2, PODXL, POLR3F, PPP1R14B, PRAF2, PRKAG2, PRX, PTGDR, PTMA, RFX1, RIMS2, RPA1, RPA2, RPL18, RPL31, RREB1, SIGLEC8, SIKE1, SLC25A13, SLC38A6,
SNAPC3, SNCA, SPICE1, SPINK2, SPPL2B, SQLE, SRC, SRGN, STX1A, TAPBPL, TBC1D1, TNFRSF9, TRIM13, UCP3, USP15, VEGFA, XK, ZNF10

Down-regulated or lower (19):
ADCK2 AGRN AHNAK ATF7IP ATP6V0A2 CACNB1 CCND3 CLDN18 CYLD DHRS2 DLK2 DPY19L2P2 DPYSL4 HOXA6 HPCAL4 KCNK5 LYRM1 NIPSNAP1 RASGRF1
